Up-regulated Genes In The Heart Of Dox Treated FRDAkd Mice After 4 Wk Rescue GSE98790
Homo sapiens, Enrichr library HDSigDB Human 2021

Study: GSE98790
Set type: gene signatures collected for Huntington's disease research
Resource: https://www.hdinhd.org/

Genes (112):
PFN2, SLC40A1, UAP1L1, CLEC4D, PLA1A, FCF1, HS3ST1, FCGR2C, CD300LF, CALM3, CALM2, TNXB, CIBAR1, TPST1, NCKAP1L, SELENOF, CLEC6A, ANPEP, ZNF670, C1QA, C1QB, PCOLCE2, IDH1, LGMN, GPNMB,
SDC2, VKORC1, UBA3, CYGB, ZNF136, UNC93B1, PDLIM2, RNASE4, FAM229B, CIART, TRIQK, PRDX4, POFUT1, COMMD3, GSTA5, GSTA1, EPHX1, ASAH1, S100A6, CHMP3, FCGR2A, TYROBP, COX7A2P2, STARD3NL, SNRPD1,
QPCT, ADGRE1, MID1IP1, RPA3, MS4A7, PROS1, ENTPD2, ITGB3BP, CPQ, TREM2, HMGN5, ICAM1, RNF103-CHMP3, P2RY13, AXL, FGF16, TLR2, COQ10B, GIPC1, GSTA3, CCR5, EMP3, CLEC3B, NME5, MRGPRF,
TBXAS1, LYZ, GSTA2, SMPDL3A, DIO2, MYO1F, CCL21, TCF21, CD300LD, VSIG4, MRC1, MLF1, SLC11A1, AIF1, GMFG, DHX32, FCGR2B, NIP7, C1QC, GRN, MS4A6A, ANGPTL2, DYNLT2B, ZNF333, EEF1E1,
CBR3, THBS2, COX7A2, DBP, VAT1, OR2L13, SMIM29, RPL39, MS4A6E, TNXA, EBPL, IER3
